BRD-K28366633_-666_A549_24.0_h_10.0_um
Homo sapiens, Harmonizome dataset LINCS L1000 CMAP Signatures of Differentially Expressed Genes for Small Molecules

Set type: small molecule perturbation
Association: gene-small molecule associations by differential expression of gene following small molecule perturbation
Measurement: gene expression by L1000 assay

Increased expression (50):
- TTN (titin)
- CALML3 (calmodulin like 3)
- SLC6A8 (solute carrier family 6 member 8)
- CLIC3 (CLIC family member 3)
- HMOX1 (heme oxygenase 1)
- ENPP2 (ectonucleotide pyrophosphatase/phosphodiesterase 2)
- COXFA4L2 (cytochrome c oxidase hypoxia associated subunit FA4L2)
- IL1R2 (interleukin 1 receptor type 2)
- SNX7 (sorting nexin 7)
- TPBG (trophoblast glycoprotein)
- GAS6 (growth arrest specific 6)
- AMDHD2 (amidohydrolase domain containing 2)
- GADD45B (growth arrest and DNA damage inducible beta)
- GSE1 (Gse1 coiled-coil protein)
- COL6A2 (collagen type VI alpha 2 chain)
- HSPB8 (heat shock protein family B (small) member 8)
- JAM3 (junctional adhesion molecule 3)
- PLXNB2 (plexin B2)
- CRELD2 (CRELD disulfide isomerase 2)
- S100A8 (S100 calcium binding protein A8)
- S100A9 (S100 calcium binding protein A9)
- ITGA5 (integrin subunit alpha 5)
- POLR2I (RNA polymerase II subunit I)
- STC1 (stanniocalcin 1)
- NDRG1 (N-myc downstream regulated 1)
- 1060P11.3
- IGFBP6 (insulin like growth factor binding protein 6)
- DENND1B (DENN domain containing 1B)
- ANGPTL4 (angiopoietin like 4)
- SDC4 (syndecan 4)
- GABRE (gamma-aminobutyric acid type A receptor subunit epsilon)
- ADGRG1 (adhesion G protein-coupled receptor G1)
- FLNC (filamin C)
- FOSB (FosB proto-oncogene, AP-1 transcription factor subunit)
- CRABP2 (cellular retinoic acid binding protein 2)
- PPIB (peptidylprolyl isomerase B)
- SERPINE1 (serpin family E member 1)
- MAST4 (microtubule associated serine/threonine kinase family member 4)
- IGHM (immunoglobulin heavy constant mu)
- KRT19 (keratin 19)
- IER5 (immediate early response 5)
- SPINT2 (serine peptidase inhibitor, Kunitz type 2)
- POPDC3 (popeye domain cAMP effector 3)
- HSPA1A (heat shock protein family A (Hsp70) member 1A)
- TIPARP (TCDD inducible poly(ADP-ribose) polymerase)
- PDZK1IP1 (PDZK1 interacting protein 1)
- CRISP3 (cysteine rich secretory protein 3)
- FN1 (fibronectin 1)
- SERPINA1 (serpin family A member 1)
- GALNT14 (polypeptide N-acetylgalactosaminyltransferase 14)

Decreased expression (113):
LGR4 SORBS3 IFI6 DCLK1 TXNDC9 RRP1B MET SNAP23 LIMS1 NUP107 NAT1 PON2 SERPINE2 NR3C1 PIK3R1 PSD3 MTUS1 NR2F2 LHFPL6 STMN1 CIT MELK PKIG SAT1 MITF
TMPO ABHD2 TOP2A BIRC5 CENPA IGFBP7 SYBU CCNB2 HOXB6 SRSF6 BST2 PPARG GAD1 CCND3 NPY SLC27A2 PAICS HPRT1 AHR CXCL14 ANP32E MARCKSL1 ELOVL5 SMS METTL5
RDH11 PRPF4 NCAPG2 CPS1 SDC2 F3 ELP1 VTCN1 GRB14 TLK1 LDHB ARL6IP1 NUP62 PEG10 JAG1 TM4SF1 DKK1 ARPP19 KIF2C HAT1 DLGAP5 PLS1 TBC1D9 ABCC3 HOXC6
CENPU MAPK1IP1L ATP6V0E2 GTPBP8 HNRNPA0 MT1E ITPRID2 CRIM1 APOBEC3B DLD FANCI CEACAM6 USP1 ADCY1 KIF20A PBK SLC35E3 LEF1 ACSL3 AMD1 NUSAP1 CP HACD3 ADD3 NEK4
KIF18B ACOT9 CDK4 DNAJC12 IRS1 BUB1 NDRG2 DCK DDX42 ANKRD10 PPIG C3 SLC25A13
